# LJP005 MCF10A 24H-dasatinib-0.37

Organism: Homo sapiens
Source: Enrichr library LINCS L1000 Chem Pert
Set type: genes differentially expressed after treatment with a drug or compound
Resource: https://clue.io/

Up-regulated or higher (144):
- ACKR3 (atypical chemokine receptor 3)
- ADGRE5 (adhesion G protein-coupled receptor E5)
- ADIRF (adipogenesis regulatory factor)
- AHNAK2 (AHNAK nucleoprotein 2)
- AKR1B10 (aldo-keto reductase family 1 member B10)
- AKR1C1 (aldo-keto reductase family 1 member C1)
- AKR1C2 (aldo-keto reductase family 1 member C2)
- AKR1C3 (aldo-keto reductase family 1 member C3)
- ALDH2 (aldehyde dehydrogenase 2 family member)
- ANXA1 (annexin A1)
- ANXA4 (annexin A4)
- AQP1 (aquaporin 1 (Colton blood group))
- AQP3 (aquaporin 3 (Gill blood group))
- ASS1 (argininosuccinate synthase 1)
- BCL3 (BCL3 transcription coactivator)
- BCL6 (BCL6 transcription repressor)
- BTG1 (BTG anti-proliferation factor 1)
- CAPN1 (calpain 1)
- CCDC92 (coiled-coil domain containing 92)
- CCNA1 (cyclin A1)
- CD14 (CD14 molecule)
- CFB (complement factor B)
- CFD (complement factor D)
- CHI3L1 (chitinase 3 like 1)
- CHRDL1 (chordin like 1)
- CLDN10 (claudin 10)
- CLDN7 (claudin 7)
- COL3A1 (collagen type III alpha 1 chain)
- CP (ceruloplasmin)
- CPE (carboxypeptidase E)
- CPT1A (carnitine palmitoyltransferase 1A)
- CRABP2 (cellular retinoic acid binding protein 2)
- CRIP1 (cysteine rich protein 1)
- CRIP2 (cysteine rich protein 2)
- CRYAB (crystallin alpha B)
- CTSD (cathepsin D)
- CXCL5 (C-X-C motif chemokine ligand 5)
- CYP26B1 (cytochrome P450 family 26 subfamily B member 1)
- CYP4B1 (cytochrome P450 family 4 subfamily B member 1)
- DAXX (death domain associated protein)
- DCN (decorin)
- DEFB1 (defensin beta 1)
- DUSP22 (dual specificity phosphatase 22)
- EFNA1 (ephrin A1)
- ELF1 (E74 like ETS transcription factor 1)
- ETS2 (ETS proto-oncogene 2, transcription factor)
- FGG (fibrinogen gamma chain)
- GCNT3 (glucosaminyl (N-acetyl) transferase 3, mucin type)
- GJA1 (gap junction protein alpha 1)
- GLRX (glutaredoxin)
- GMDS (GDP-mannose 4,6-dehydratase)
- GPX2 (glutathione peroxidase 2)
- GSTM3 (glutathione S-transferase mu 3)
- H2AC6 (H2A clustered histone 6)
- H2BC5 (H2B clustered histone 5)
- HES1 (hes family bHLH transcription factor 1)
- HOXA5 (homeobox A5)
- HPGD (15-hydroxyprostaglandin dehydrogenase)
- HSPB8 (heat shock protein family B (small) member 8)
- ID2 (inhibitor of DNA binding 2)
- IDO1 (indoleamine 2,3-dioxygenase 1)
- IFIT1 (interferon induced protein with tetratricopeptide repeats 1)
- IKZF1 (IKAROS family zinc finger 1)
- IL1RN (interleukin 1 receptor antagonist)
- IMPA2 (inositol monophosphatase 2)
- ISG20 (interferon stimulated exonuclease gene 20)
- KLK10 (kallikrein related peptidase 10)
- KLK8 (kallikrein related peptidase 8)
- KRT13 (keratin 13)
- KRT19 (keratin 19)
- KRT23 (keratin 23)
- KRT6A (keratin 6A)
- KYNU (kynureninase)
- LAMP3 (lysosome associated membrane protein 3)
- LCK (LCK proto-oncogene, Src family tyrosine kinase)
- LCN2 (lipocalin 2)
- LGALS3BP (galectin 3 binding protein)
- LTBP3 (latent transforming growth factor beta binding protein 3)
- LY96 (lymphocyte antigen 96)
- MAFB (MAF bZIP transcription factor B)
- MAOB (monoamine oxidase B)
- MGP (matrix Gla protein)
- MUC1 (mucin 1, cell surface associated)
- MUC16 (mucin 16, cell surface associated)
- MX2 (MX dynamin like GTPase 2)
- NFIL3 (nuclear factor, interleukin 3 regulated)
- NOTCH1 (notch receptor 1)
- NOTCH3 (notch receptor 3)
- OBSL1 (obscurin like cytoskeletal adaptor 1)
- PECAM1 (platelet and endothelial cell adhesion molecule 1)
- PEG3 (paternally expressed 3)
- PI3 (peptidase inhibitor 3)
- PLEKHB1 (pleckstrin homology domain containing B1)
- PPL (periplakin)
- PROM1 (prominin 1)
- PTPRC (protein tyrosine phosphatase receptor type C)
- RAB11FIP1 (RAB11 family interacting protein 1)
- RAB25 (RAB25, member RAS oncogene family)
- RASGRP1 (RAS guanyl releasing protein 1)
- RFX5 (regulatory factor X5)
- RGCC (regulator of cell cycle)
- RGS2 (regulator of G protein signaling 2)
- RIDA (reactive intermediate imine deaminase A)
- RIPOR2 (RHO family interacting cell polarization regulator 2)
- S100A10 (S100 calcium binding protein A10)
- S100A14 (S100 calcium binding protein A14)
- S100A4 (S100 calcium binding protein A4)
- S100A8 (S100 calcium binding protein A8)
- S100A9 (S100 calcium binding protein A9)
- SCNN1A (sodium channel epithelial 1 subunit alpha)
- SEL1L3 (SEL1L family member 3)
- SELENBP1 (selenium binding protein 1)
- SELENOP (selenoprotein P)
- SELL (selectin L)
- SERPINB1 (serpin family B member 1)
- SERPINB3 (serpin family B member 3)
- SERPINB4 (serpin family B member 4)
- SERPINB9 (serpin family B member 9)
- SERPINF1 (serpin family F member 1)
- SKAP2 (src kinase associated phosphoprotein 2)
- SLC12A7 (solute carrier family 12 member 7)
- SLC16A5 (solute carrier family 16 member 5)
- SLC6A14 (solute carrier family 6 member 14)
- SLC7A7 (solute carrier family 7 member 7)
- SPRR1B (small proline rich protein 1B)
- SRD5A1 (steroid 5 alpha-reductase 1)
- STK26 (serine/threonine kinase 26)
- SULT1A1 (sulfotransferase family 1A member 1)
- TACSTD2 (tumor associated calcium signal transducer 2)
- THBD (thrombomodulin)
- TICAM1 (TIR domain containing adaptor molecule 1)
- TM4SF4 (transmembrane 4 L six family member 4)
- TMEM47 (transmembrane protein 47)
- TMT1A (thiol methyltransferase 1A)
- TNFAIP2 (TNF alpha induced protein 2)
- TNS3 (tensin 3)
- TPD52L1 (TPD52 like 1)
- TRIM29 (tripartite motif containing 29)
- TSC22D3 (TSC22 domain family member 3)
- TST (thiosulfate sulfurtransferase)
- WFS1 (wolframin ER transmembrane glycoprotein)
- YPEL5 (yippee like 5)
- ZMIZ1 (zinc finger MIZ-type containing 1)
- ZNF467 (zinc finger protein 467)

Down-regulated or lower (41):
ADRB2, CAVIN1, CCN1, CCND2, CDC25A, CDH2, CENPU, COL4A1, COL4A2, DACH1, DEGS1, DTL, EPB41L2, FEN1, FOLR1, FOSL1, FZD7, GNA11, HMGB2, INHBA, KIF14, NPY, NUSAP1, NVL, PCNA,
PLAT, PLAU, RACGAP1, RFC2, RRM2, SCG5, SCGB2A2, SERPINE1, SLBP, SNRPB, SPRY2, TGFB1I1, THBS1, TYMS, UBE2S, ZWINT
